CRCGN015_MCF10A.WT.HP_24H:F06
Homo sapiens, Harmonizome dataset Carcinogenome Chemical Perturbation Carcinogenicity Signatures

BRD-K63993117 11.39 um perturbation at 24 h in MCF10A.WT.HP (Carcinogenome)

Set type: small molecule perturbation
Association: gene-small molecule perturbation associations by differential expression of gene following small molecule perturbation
Measurement: gene expression by L1000 assay

Increased expression (11):
- MMP1 (matrix metallopeptidase 1)
- SNAP25 (synaptosome associated protein 25)
- CCL2 (C-C motif chemokine ligand 2)
- DDX10 (DEAD-box helicase 10)
- SPAG4 (sperm associated antigen 4)
- ACAA1 (acetyl-CoA acyltransferase 1)
- EMSY (EMSY transcriptional repressor, BRCA2 interacting)
- RRS1 (regulator of ribosome synthesis 1)
- PKN1 (protein kinase N1)
- CLNS1A (chloride nucleotide-sensitive channel 1A)
- RASSF9 (Ras association domain family member 9)

Decreased expression (8):
MALT1, REEP5, YME1L1, SNCA, ADH5, CORO1A, PIK3C2B, TIPARP
